Gene list: Tomivosertib_SW 1088
Species: Homo sapiens
Database: Harmonizome dataset Tahoe Therapeutics Tahoe 100M Perturbation Atlas
Description: Tomivosertib perturbation in SW 1088 cell line (Tahoe Therapeutics)
Set type: drug perturbation
Association: gene-drug perturbation associations by differential expression of gene following drug perturbation
Measurement: gene expression by RNA-seq

Increased expression (100):
CXCL8, MT2A, STC1, IL6, MAP1B, KYNU, HSP90AA1, COL6A3, CALD1, HSP90AB1, FTH1, ITGA2, MBD5, FAM13A, IGFBP7, LRRFIP1, FER, NR3C1, CD44, PRELID2, AKAP12, SRRM2, ARRDC3, SMAD3, TLN1,
TRIO, ABL2, ZBTB20, RNF24, WNT5A, ERRFI1, PTN, CBX3, FAT1, EEF2, ZCCHC7, SAMD4A, VEGFC, LOXL2, MSN, ROCK1, RSF1, ITGB1, ERC2, SLC4A7, ATP2B1, TIMP1, ANO6, ATP13A3, BBS9,
IL6ST, NRP1, HIP1, ANTXR2, RPS2, CALM1, MAP4K4, MICAL2, HYCC1, IGFBP3, TNS3, ZNF148, MKNK2, DST, GLS2, AHR, RAB8B, SERINC1, CSDE1, CCDC14, FOSL1, PLOD2, TANK, USP9X, TMED4,
HIVEP2, BDP1, SH3RF3, ZNF395, EIF2AK1, ATP2B4, SOD2, GMDS, VPS72, C1S, MARCKS, RPLP0, APLP2, INVS, RAI14, SFXN1, DHX34, ARSJ, RPS6, SYNJ2, PDLIM5, CAV1, OPTN, CAND1, GOLGA2

Decreased expression (100):
- HSP90B1 (heat shock protein 90 beta family member 1)
- HSPA5 (heat shock protein family A (Hsp70) member 5)
- TGFBI (transforming growth factor beta induced)
- PTMA (prothymosin alpha)
- NDRG1 (N-myc downstream regulated 1)
- HLA-B (major histocompatibility complex, class I, B)
- WSB1 (WD repeat and SOCS box containing 1)
- TMEM158 (transmembrane protein 158)
- TMSB10 (thymosin beta 10)
- TPT1 (tumor protein, translationally-controlled 1)
- HOOK2 (hook microtubule tethering protein 2)
- PGK1 (phosphoglycerate kinase 1)
- VIM (vimentin)
- HLA-C (major histocompatibility complex, class I, C)
- ERO1A (endoplasmic reticulum oxidoreductase 1 alpha)
- CALR (calreticulin)
- PDIA4 (protein disulfide isomerase family A member 4)
- RRBP1 (ribosome binding protein 1)
- COL1A1 (collagen type I alpha 1 chain)
- GAPDH (glyceraldehyde-3-phosphate dehydrogenase)
- FTL (ferritin light chain)
- CANX (calnexin)
- VDAC1 (voltage dependent anion channel 1)
- RPL35A (ribosomal protein L35a)
- P4HA2 (prolyl 4-hydroxylase subunit alpha 2)
- RPS23 (ribosomal protein S23)
- COPB1 (coat protein complex I subunit beta 1)
- ADM (adrenomedullin)
- ENO1 (enolase 1)
- TRPC4AP (transient receptor potential cation channel subfamily C member 4 associated protein)
- S100A10 (S100 calcium binding protein A10)
- COL5A1 (collagen type V alpha 1 chain)
- FKBP10 (FKBP prolyl isomerase 10)
- QKI (QKI, KH domain containing RNA binding)
- SERPINE1 (serpin family E member 1)
- ANKHD1 (ankyrin repeat and KH domain containing 1)
- COPB2 (coat protein complex I subunit beta 2)
- STAU1 (staufen double-stranded RNA binding protein 1)
- SPDYA (speedy/RINGO cell cycle regulator family member A)
- RBM39 (RNA binding motif protein 39)
- RPL37 (ribosomal protein L37)
- CDH13 (cadherin 13)
- RPL34 (ribosomal protein L34)
- FN1 (fibronectin 1)
- TPM4 (tropomyosin 4)
- KHDRBS1 (KH RNA binding domain containing, signal transduction associated 1)
- RPS13 (ribosomal protein S13)
- F3 (coagulation factor III, tissue factor)
- PPIB (peptidylprolyl isomerase B)
- GNAS (GNAS complex locus)
- HM13 (histocompatibility minor 13)
- PPDPF (pancreatic progenitor cell differentiation and proliferation factor)
- NAMPT (nicotinamide phosphoribosyltransferase)
- SEC24D (SEC24 homolog D, COPII component)
- FBXO11 (F-box protein 11)
- PSD3 (pleckstrin and Sec7 domain containing 3)
- GNB1 (G protein subunit beta 1)
- PTTG1IP (PTTG1 interacting protein)
- TTC17 (tetratricopeptide repeat domain 17)
- RPS15 (ribosomal protein S15)
- RPLP1 (ribosomal protein lateral stalk subunit P1)
- RPL27A (ribosomal protein L27a)
- MARCHF6 (membrane associated ring-CH-type finger 6)
- EIF4A1 (eukaryotic translation initiation factor 4A1)
- RPS29 (ribosomal protein S29)
- TIMP3 (TIMP metallopeptidase inhibitor 3)
- TMEM41B (transmembrane protein 41B)
- GCC2 (GRIP and coiled-coil domain containing 2)
- RABGEF1 (RAB guanine nucleotide exchange factor 1)
- GOLGA4 (golgin A4)
- DPYD (dihydropyrimidine dehydrogenase)
- TFG (trafficking from ER to golgi regulator)
- LGALS1 (galectin 1)
- LOX (lysyl oxidase)
- RAB1A (RAB1A, member RAS oncogene family)
- HNRNPD (heterogeneous nuclear ribonucleoprotein D)
- COL7A1 (collagen type VII alpha 1 chain)
- LMNA (lamin A/C)
- SAR1A (secretion associated Ras related GTPase 1A)
- RALY (RALY heterogeneous nuclear ribonucleoprotein)
- STC2 (stanniocalcin 2)
- KTN1 (kinectin 1)
- SLC25A37 (solute carrier family 25 member 37)
- DDX17 (DEAD-box helicase 17)
- SNX14 (sorting nexin 14)
- TFRC (transferrin receptor)
- RPLP2 (ribosomal protein lateral stalk subunit P2)
- YWHAB (tyrosine 3-monooxygenase/tryptophan 5-monooxygenase activation protein beta)
- RSRP1 (arginine and serine rich protein 1)
- DDIT4 (DNA damage inducible transcript 4)
- VCP (valosin containing protein)
- PDIA5 (protein disulfide isomerase family A member 5)
- TRPM7 (transient receptor potential cation channel subfamily M member 7)
- MGRN1 (mahogunin ring finger 1)
- TAS2R14 (taste 2 receptor member 14)
- RNF19A (ring finger protein 19A, RBR E3 ubiquitin protein ligase)
- CTSD (cathepsin D)
- FAM20C (FAM20C golgi associated secretory pathway kinase)
- TMED9 (transmembrane p24 trafficking protein 9)
- S100A6 (S100 calcium binding protein A6)
